Organism: Homo sapiens
Source: Enrichr library RummaGEO DrugPerturbations 2025
Set type: genes differentially expressed after treatment with a drug or compound
Resource: https://rummageo.com/

Up-regulated or higher (165):
ACSM3, ADGRE2, ADGRG3, ADM, AGTRAP, AIM2, ALDH1A2, ALOX5, ALPK3, ANKRD33B, ANXA3, AVIL, B2M, BCL6, C3AR1, C9orf72, CA4, CAPNS2, CC2D2A, CCDC71L, CCL23, CCM2, CCNE2, CCNL1, CCPG1,
CD24, CD55, CKAP4, CKLF, CKLF-CMTM1, CLCF1, CLEC1B, COL7A1, COX7A2, CR1, CREB5, CSF1, DACH1, DBI, DCPH1, DDAH2, DDIT3, DDX3Y, DNAH17, DRAM1, EIF1AY, ETS2, EVI2A, FRRS1, FSTL4,
GABRR2, GK, GMFG, GPAT3, GTF2B, H2AC7, H4C15, HCAR3, HMGB2, HOOK3, HPSE, HRH4, HTATIP2, IFNGR1, IFNK, IL33R, IL5RA, ITGAM, IVNS1ABP, JAK2, KCND1, KCNH3, KCNH7, KDM5D, KIF1B,
KREMEN1, LILRA5, LIPN, LMNB1, LOC102724560, LONRF1, MAPK14, MARCHF3, MARCKS, MCEMP1, MCTP1, MGAM, MGAM2, MYD88, NAB1, NAMPT, NBPF10, NBPF26, NCF2, NDUFB3, NFIL3, NFKBIZ, NOTCH2, NQO2, NUDT19,
OPLAH, OSBPL8, OSGIN2, PHF20L1, PHGDH, PHTF1, PI3, PIM3, PLXNC1, PXMP2, PYGL, RNF175, ROPN1L, RPL34, RPS4Y1, S100A12, S100A6, S100A8, S100A9, SAMSN1, SEPTIN14, SF3B6, SIGLEC5, SIRPA, SLC22A1,
SLC26A8, SLC2A3, SLC38A1, SLPI, SMARCD3, SOCS3, SRGN, SRPK1, ST3GAL4, STAC, STEAP4, SUMO4, SYCP2, SYCP3, TAAR1, TAF7, TAFA2, TEC, TECPR2, TEX30, TG, TLR10, TLR5, TMA7, TMEM121B,
TMSB4Y, TMTC1, TRPM6, UNC5A, UPP1, USB1, USP9Y, UTY, VNN1, VSIG10, WLS, WSB2, ZBED6, ZFY, ZNF267

Down-regulated or lower (138):
- ADAM23 (ADAM metallopeptidase domain 23)
- ADAMTS5 (ADAM metallopeptidase with thrombospondin type 1 motif 5)
- ADIPOR1 (adiponectin receptor 1)
- AP2A1 (adaptor related protein complex 2 subunit alpha 1)
- ASCC2 (activating signal cointegrator 1 complex subunit 2)
- ATP6V0C (ATPase H+ transporting V0 subunit c)
- BAG1 (BAG cochaperone 1)
- BAG6 (BAG cochaperone 6)
- BCL2L1 (BCL2 like 1)
- BLVRB (biliverdin reductase B)
- BSG (basigin (Ok blood group))
- C9orf78 (chromosome 9 open reading frame 78)
- CACNA2D3 (calcium voltage-gated channel auxiliary subunit alpha2delta 3)
- CAPN5 (calpain 5)
- CARM1 (coactivator associated arginine methyltransferase 1)
- CD1E (CD1e molecule)
- CD4 (CD4 molecule)
- CDC34 (cell division cycle 34, ubiquitin conjugating enzyme)
- CLEC10A (C-type lectin domain containing 10A)
- COL26A1 (collagen type XXVI alpha 1 chain)
- COL5A3 (collagen type V alpha 3 chain)
- CRTAP (cartilage associated protein)
- CXCL5 (C-X-C motif chemokine ligand 5)
- DCAF12 (DDB1 and CUL4 associated factor 12)
- DMTN (dematin actin binding protein)
- DNAJB2 (DnaJ heat shock protein family (Hsp40) member B2)
- DPM2 (dolichyl-phosphate mannosyltransferase subunit 2, regulatory)
- EPB41 (erythrocyte membrane protein band 4.1)
- EPB42 (erythrocyte membrane protein band 4.2)
- EPHA2 (EPH receptor A2)
- FAT4 (FAT atypical cadherin 4)
- FBXO7 (F-box protein 7)
- FECH (ferrochelatase)
- FKBP8 (FKBP prolyl isomerase 8)
- FOXO4 (forkhead box O4)
- FXYD6-FXYD2 (FXYD6-FXYD2 readthrough)
- FYN (FYN proto-oncogene, Src family tyrosine kinase)
- GATA1 (GATA binding protein 1)
- GDAP1L1 (ganglioside induced differentiation associated protein 1 like 1)
- GFUS (GDP-L-fucose synthase)
- GMPR (guanosine monophosphate reductase)
- GNA12 (G protein subunit alpha 12)
- GNB3 (G protein subunit beta 3)
- GPR146 (G protein-coupled receptor 146)
- GRAPL (GRB2 related adaptor protein like)
- GSPT1 (G1 to S phase transition 1)
- GSTP1 (glutathione S-transferase pi 1)
- GUCD1 (guanylyl cyclase domain containing 1)
- GYPC (glycophorin C (Gerbich blood group))
- HAGH (hydroxyacylglutathione hydrolase)
- HBA1 (hemoglobin subunit alpha 1)
- HBA2 (hemoglobin subunit alpha 2)
- HBB (hemoglobin subunit beta)
- HDGF (heparin binding growth factor)
- HEPH (hephaestin)
- IL24 (interleukin 24)
- KDM5C (lysine demethylase 5C)
- KEL (Kell metallo-endopeptidase (Kell blood group))
- KIF20B (kinesin family member 20B)
- KLF1 (KLF transcription factor 1)
- LGALS3 (galectin 3)
- LTBP4 (latent transforming growth factor beta binding protein 4)
- MAP2K3 (mitogen-activated protein kinase kinase 3)
- MAP3K7CL (MAP3K7 C-terminal like)
- MAP7D2 (MAP7 domain containing 2)
- MIMS2 (mitochondrial inner membrane structural 2)
- MKRN1 (makorin ring finger protein 1)
- MRC2 (mannose receptor C-type 2)
- MYCL (MYCL proto-oncogene, bHLH transcription factor)
- MYL4 (myosin light chain 4)
- NCKAP5 (NCK associated protein 5)
- NFIX (nuclear factor I X)
- OR2W3 (olfactory receptor family 2 subfamily W member 3)
- PBX4 (PBX homeobox 4)
- PDZK1IP1 (PDZK1 interacting protein 1)
- PER3 (period circadian regulator 3)
- PID1 (phosphotyrosine interaction domain containing 1)
- PIP4K2A (phosphatidylinositol-5-phosphate 4-kinase type 2 alpha)
- PKNOX2 (PBX/knotted 1 homeobox 2)
- PLEK2 (pleckstrin 2)
- PLVAP (plasmalemma vesicle associated protein)
- POLL (DNA polymerase lambda)
- PPIAL4H (peptidylprolyl isomerase A like 4H)
- PRDX2 (peroxiredoxin 2)
- PRDX5 (peroxiredoxin 5)
- PRKCH (protein kinase C eta)
- PRR5 (proline rich 5)
- PSMF1 (proteasome inhibitor subunit 1)
- PTPN13 (protein tyrosine phosphatase non-receptor type 13)
- R3HDM4 (R3H domain containing 4)
- RAD23A (RAD23 nucleotide excision repair protein A)
- RANBP10 (RAN binding protein 10)
- RBM38 (RNA binding motif protein 38)
- RGS10 (regulator of G protein signaling 10)
- RNF10 (ring finger protein 10)
- RNF123 (ring finger protein 123)
- ROGDI (rogdi atypical leucine zipper)
- RORC (RAR related orphan receptor C)
- RPIA (ribose 5-phosphate isomerase A)
- RTN1 (reticulon 1)
- SASH1 (SAM and SH3 domain containing 1)
- SH3BP4 (SH3 domain binding protein 4)
- SHARPIN (SHANK associated RH domain interactor)
- SLC25A21 (solute carrier family 25 member 21)
- SLC6A8 (solute carrier family 6 member 8)
- SMC1A (structural maintenance of chromosomes 1A)
- SMIM29 (small integral membrane protein 29)
- SMN2 (survival of motor neuron 2, centromeric)
- SNCA (synuclein alpha)
- SPATA20 (spermatogenesis associated 20)
- SPECC1 (sperm antigen with calponin homology and coiled-coil domains 1)
- ST6GALNAC4 (ST6 N-acetylgalactosaminide alpha-2,6-sialyltransferase 4)
- STIL (STIL centriolar assembly protein)
- STK39 (serine/threonine kinase 39)
- SUPT20HL1 (SUPT20H like 1)
- TBC1D22B (TBC1 domain family member 22B)
- TEF (TEF transcription factor, PAR bZIP family member)
- TESC (tescalcin)
- THEM5 (thioesterase superfamily member 5)
- TIFAB (TIFA inhibitor)
- TMEM63B (transmembrane protein 63B)
- TMOD1 (tropomodulin 1)
- TMPRSS9 (transmembrane serine protease 9)
- TNXB (tenascin XB)
- TSPAN5 (tetraspanin 5)
- TSSK2 (testis specific serine kinase 2)
- TTYH2 (tweety family member 2)
- UBA52 (ubiquitin A-52 residue ribosomal protein fusion product 1)
- UBB (ubiquitin B)
- UBXN6 (UBX domain protein 6)
- VCF1 (VCP nuclear cofactor family member 1)
- VWCE (von Willebrand factor C and EGF domains)
- XG (Xg glycoprotein (Xg blood group))
- YBX1 (Y-box binding protein 1)
- YBX3 (Y-box binding protein 3)
- ZBED2 (zinc finger BED-type containing 2)
- ZBTB16 (zinc finger and BTB domain containing 16)
- ZNF831 (zinc finger protein 831)

Set: GSE196117 1 V 5 CLARITHROMYCIN HUMAN
Study: GSE196117
